# Rutin (trihydrate)_RKO

Organism: Homo sapiens
Source: Harmonizome dataset Tahoe Therapeutics Tahoe 100M Perturbation Atlas
Set type: drug perturbation
Association: gene-drug perturbation associations by differential expression of gene following drug perturbation
Measurement: gene expression by RNA-seq

Rutin (trihydrate) perturbation in RKO cell line (Tahoe Therapeutics)

Increased expression (100):
ITGB1, HSP90AB1, PABPC1, UBR5, HSPA5, RPL7, LAMB3, KDM3A, PTK2, STC1, IGF2BP2, ZFAND3, ELL2, ERO1A, EEF2, CORO1C, KDM6A, MCL1, PGK1, SPTAN1, MYH9, OGA, FMNL2, TRIO, ZEB1,
EEF1A1, HSP90B1, UBA6, USP3, KMT2C, RAD21, HNRNPA1, NUP58, ATP13A3, YWHAZ, TPD52, RBM39, NFAT5, ZNF292, MACF1, RBPJ, GOLGA4, AGAP1, TM9SF3, PRRC2B, NCKAP1, WAC, PRRC2C, PSME4, FNDC3B,
HNRNPU, FLNA, PSMD2, BHLHE40, SERPINE1, BBX, ADAM9, XPO1, NPM1, MKLN1, APP, TSC22D2, SBF2, ENO1, TRPC4AP, SRPK2, RLF, CRIM1, PARD3, RASA2, BIRC6, KDM5C, ADAM17, ABI1, HIVEP2,
HNRNPD, FLNB, AGO2, PPP2R2A, WDR43, PICALM, MDM2, PUM2, NDRG1, USP34, CAPRIN2, CTNNA1, USP9X, P4HA1, CTNND1, CANX, UBR4, RBM33, CLTC, RAD23B, ZC3H11A, PCBP2, RAB1A, ANO6, CELF1

Decreased expression (100):
- SEMA3A (semaphorin 3A)
- ZNF438 (zinc finger protein 438)
- FRMD6 (FERM domain containing 6)
- NABP1 (nucleic acid binding protein 1)
- HMGA2 (high mobility group AT-hook 2)
- IMMP2L (inner mitochondrial membrane peptidase subunit 2)
- POTEF (POTE ankyrin domain family member F)
- MT2A (metallothionein 2A)
- ARHGAP22 (Rho GTPase activating protein 22)
- NAV3 (neuron navigator 3)
- EGR1 (early growth response 1)
- ABL2 (ABL proto-oncogene 2, non-receptor tyrosine kinase)
- INTS6 (integrator complex subunit 6)
- ADAMTS6 (ADAM metallopeptidase with thrombospondin type 1 motif 6)
- PTPRG (protein tyrosine phosphatase receptor type G)
- FTL (ferritin light chain)
- GLRX (glutaredoxin)
- HSPD1 (heat shock protein family D (Hsp60) member 1)
- WNT2B (Wnt family member 2B)
- RACK1 (receptor for activated C kinase 1)
- RPS6 (ribosomal protein S6)
- SP100 (SP100 nuclear body protein)
- IFI16 (interferon gamma inducible protein 16)
- EIF4G3 (eukaryotic translation initiation factor 4 gamma 3)
- CCAR1 (cell division cycle and apoptosis regulator 1)
- PITPNC1 (phosphatidylinositol transfer protein cytoplasmic 1)
- MSH4 (mutS homolog 4)
- MYRFL (myelin regulatory factor like)
- MTAP (methylthioadenosine phosphorylase)
- BLZF1 (basic leucine zipper nuclear factor 1)
- PFN1 (profilin 1)
- HERC4 (HECT and RLD domain containing E3 ubiquitin protein ligase 4)
- TIMP1 (TIMP metallopeptidase inhibitor 1)
- PLSCR1 (phospholipid scramblase 1)
- CCDC91 (coiled-coil domain containing 91)
- TRAPPC9 (trafficking protein particle complex subunit 9)
- GNB2 (G protein subunit beta 2)
- SHANK1 (SH3 and multiple ankyrin repeat domains 1)
- ACTG1 (actin gamma 1)
- RBM25 (RNA binding motif protein 25)
- LRRC69 (leucine rich repeat containing 69)
- KDSR (3-ketodihydrosphingosine reductase)
- ANK2 (ankyrin 2)
- CCDC138 (coiled-coil domain containing 138)
- WSB1 (WD repeat and SOCS box containing 1)
- MX2 (MX dynamin like GTPase 2)
- SURF4 (surfeit 4)
- TIAM2 (TIAM Rac1 associated GEF 2)
- MAP1LC3B (microtubule associated protein 1 light chain 3 beta)
- ERCC1 (ERCC excision repair 1, endonuclease non-catalytic subunit)
- UGGT2 (UDP-glucose glycoprotein glucosyltransferase 2)
- ITPR2 (inositol 1,4,5-trisphosphate receptor type 2)
- TBCA (tubulin folding cofactor A)
- S100A11 (S100 calcium binding protein A11)
- TMEM165 (transmembrane protein 165)
- SHISA5 (shisa family member 5)
- PKP4 (plakophilin 4)
- MTHFD2L (methylenetetrahydrofolate dehydrogenase (NADP+ dependent) 2 like)
- ESF1 (ESF1 nucleolar pre-rRNA processing protein)
- PHF14 (PHD finger protein 14)
- EIF2S2 (eukaryotic translation initiation factor 2 subunit beta)
- TRPS1 (transcriptional repressor GATA binding 1)
- GFPT2 (glutamine--fructose-6-phosphate transaminase 2)
- RALGAPA1 (Ral GTPase activating protein catalytic subunit alpha 1)
- AEBP2 (AE binding protein 2)
- NAA15 (N-alpha-acetyltransferase 15, NatA auxiliary subunit)
- SLC4A7 (solute carrier family 4 member 7)
- FKBP15 (FKBP prolyl isomerase family member 15)
- CWC27 (CWC27 spliceosome associated cyclophilin)
- LRCH3 (leucine rich repeats and calponin homology domain containing 3)
- STAU2 (staufen double-stranded RNA binding protein 2)
- KTN1 (kinectin 1)
- ZMYM4 (zinc finger MYM-type containing 4)
- SUPT3H (SPT3 homolog, SAGA and STAGA complex component)
- ZNF91 (zinc finger protein 91)
- SGMS2 (sphingomyelin synthase 2)
- KRR1 (KRR1 small subunit processome component)
- CCDC18 (coiled-coil domain containing 18)
- SLC41A1 (solute carrier family 41 member 1)
- MTHFD1L (methylenetetrahydrofolate dehydrogenase (NADP+ dependent) 1 like)
- ZSWIM6 (zinc finger SWIM-type containing 6)
- ATP6V0C (ATPase H+ transporting V0 subunit c)
- LIMCH1 (LIM and calponin homology domains 1)
- FOXP1 (forkhead box P1)
- RGS5 (regulator of G protein signaling 5)
- TUBA1B (tubulin alpha 1b)
- MIPOL1 (mirror-image polydactyly 1)
- ARHGAP31 (Rho GTPase activating protein 31)
- HNF4G (hepatocyte nuclear factor 4 gamma)
- ATP5F1B (ATP synthase F1 subunit beta)
- LTBP3 (latent transforming growth factor beta binding protein 3)
- RBBP6 (RB binding protein 6, ubiquitin ligase)
- TRMT11 (tRNA methyltransferase 11)
- TCF12 (transcription factor 12)
- RPLP1 (ribosomal protein lateral stalk subunit P1)
- IL7 (interleukin 7)
- R3HDM1 (R3H domain containing 1)
- CFAP54 (cilia and flagella associated protein 54)
- PPP1R10 (protein phosphatase 1 regulatory subunit 10)
- S100A9 (S100 calcium binding protein A9)
